Gene list: GDC-0941
Species: Homo sapiens
Database: Enrichr library LINCS L1000 Chem Pert Consensus Sigs
Set type: genes differentially expressed after treatment with a drug or compound
Resource: https://maayanlab.cloud/sigcom-lincs/#/Download

Up-regulated or higher (242):
SATB1, WDR45, DAAM1, IGBP1, HSD17B11, JMJD1C, ADGRF5, KMT5B, IFITM1, SYF2, ABCA1, MARF1, FAM13A, COQ8A, SFRP1, GPX3, FRAT2, ZNF91, NCOA2, TSPAN4, SELENOP, CBLB, CHRDL1, P4HTM, TCFL5,
MYO5C, SPSB3, MAGED1, ZNF217, SYNE2, MYC, MAVS, PNRC1, KDM5D, FAXDC2, TMT1A, PHLPP1, ZMYND8, CP, TNIP1, NAV2, CCNG2, CITED2, SOS2, TST, STAG2, TRIB2, NT5E, C1RL, APOD,
IRS2, TCN1, ARL6IP1, R3HDM2, ITGA3, CDK14, RPS4Y1, SNX1, TNFRSF1A, PLEKHA5, AKR7A2, RAB13, RASA1, ABCC3, LRP10, EEF2, AUH, ITGB4, C2CD5, PTPRA, ARHGEF2, IGFBP2, SLC25A6, DUSP4, MKRN1,
ORAI3, CDIPT, NBR1, KIF14, PLAT, WEE1, EIF4B, PIK3IP1, BICRAL, RPL13A, CCDC28A, SLC24A3, ESR1, TMX4, PNMA2, SPARCL1, PTPRE, ALDH6A1, GRN, HGSNAT, FCGRT, YPEL1, CIRBP, MINDY1, PLSCR4,
LONP2, PAPOLG, HNRNPH2, TFPI2, BNIP3L, ASPM, ST6GAL1, CASD1, OGT, GBP2, PBXIP1, SLC38A2, PDGFRA, CD9, TNFSF10, PDK2, ANKRA2, HBP1, RAD21, CXCL12, EIF3F, C1R, WT1, KDM3A, FOXN3,
TXNIP, TOP2A, VPS35L, ERBB3, CDK19, JUP, CELSR2, GPSM2, SORL1, CHIC2, MARCKSL1, XYLT1, CLPX, CREBL2, SPRY2, GOLPH3L, CPM, WDR19, CALCOCO1, CSGALNACT1, TNS3, TSC22D3, ALDH5A1, BAZ2B, RNMT,
IGFBP1, SLC1A1, POLD4, DUSP6, IFITM2, CEACAM6, WDTC1, IGF1R, NPIPB3, NET1, EIF1AY, CDC25B, ATP8A1, YPEL5, ATP5MC2, ITM2B, DNAJC12, LMBRD1, ATP9A, KLHDC2, MAP2K5, PPP2R5C, CADPS2, RAB5B, ST3GAL5,
VAMP2, CHI3L1, ARG1, RB1CC1, RETREG2, IMPDH2, TM4SF1, TNKS, GUSB, FRAT1, GAS1, CUL4B, MNT, CD55, CDKN1B, PCP4, PRUNE2, SLC35E2B, TMCO6, TMEM59, HNRNPA1, CYTH1, PRAF2, LETMD1, RPS6KA2,
NUMA1, MXI1, RALBP1, TPP1, LXN, MOAP1, TRAPPC6A, SCNN1A, OPN3, TMEM50A, ITGB5, CCNB2, BRD8, PELI2, RESF1, NINJ2, CST3, KAT6B, CCNG1, COCH, BTG1, AHR, AREG, JADE2, CAMLG,
FMO5, IRS1, GOLGA8A, S100A12, NOP53, CLEC11A, AKAP9, JCHAIN, TFPI, CBX7, FOXO4, NPIPA1, FAM8A1, PCMTD2, LTA4H, PMPCB, EIF3L

Down-regulated or lower (236):
KRT19, LGALS1, SERPINH1, HSPA1A, SRPRB, PEX3, HSP90AA1, COL15A1, NDNF, CACYBP, HSPA4L, ME1, GCH1, IFI44, MAGEA6, IFI44L, IFIT1, PNO1, CADM1, CCDC86, MAGEA3, KCNK3, CXCL5, CYCS, ARL1,
FERMT2, GRPEL1, DHCR7, HSPH1, PSMD14, CNN3, CXCL13, GINS2, DNAJA1, TUBG1, ABCG2, HSPA4, RAB11FIP1, CCNE1, DHDDS, UCK2, ADAM19, SRSF7, ISG15, DYRK3, PCOLCE2, DDX39A, BAG2, MCAM, MYL9,
PLK2, JMJD6, TIMM17A, PBK, HMOX1, IDH3A, G6PD, CSTA, HSPE1, WDR41, ATG101, PDGFA, NDUFA6, HSPB1, CMC2, PTPN6, CORO1C, GBP1, SLC7A5, RRS1, PEA15, ID3, SNRPA1, ENAH, CKS2,
TUBB2A, S100A10, NDUFAF4, GAL, DDIT4, TIPIN, GCLM, GPRC5A, ID2, WWC1, ISL1, CDC25A, DONSON, GLRX2, CENPX, EMC8, BATF3, UCHL3, COPS4, JUN, PDXK, FGFR3, DHRS2, HSPB8, FOXF1,
MEIS2, GATA6, IL6, RCAN1, STIP1, BAG3, TIGAR, ATP1B1, ARL3, POPDC3, BLVRB, PDSS1, RANBP1, ROBO1, CCNE2, TUBB6, HCCS, CDKN1A, SLN, MRPL18, EEF1A2, RGS2, EIF4EBP1, MX1, RRP15,
TFRC, PSMA4, TCEAL9, ABHD3, TMEM51, CEBPG, MLLT11, MMP12, ASNS, PSME2, PHGDH, RAP1GDS1, CYP1B1, PSMD2, IL1RN, LMO4, MCM10, PSMD12, BCL2A1, NLRP2, MRTO4, SPHK1, PSAT1, UCP2, LCP1,
CCNB1, PSME4, IFRD1, BTG3, RAB32, EIF4G1, COL5A1, PNP, PMAIP1, EHD4, DEFA5, FKBP14, GLS, ODC1, MAGEB2, SDC2, GADD45B, IFI30, NUP155, SLC3A2, PELO, MAK16, NQO1, PPME1, PHLDA2,
CA2, SPATS2L, CTPS1, PALLD, CDR2L, GUK1, REG1A, PREB, HSPA14, PIR, DDX21, CHORDC1, CASP7, IL32, GOLT1B, NXN, ITGAE, SFN, ADM, TNNC1, AKAP12, LRRC59, SHOX2, UFD1, PTBP3,
PFN2, NXT1, POP7, GEM, GTF2A2, MRPL42, IGFBP3, CSRP2, SCML1, ADCY7, DTL, HIGD1A, MSX1, LAPTM4B, NOLC1, EIF5B, PSMB3, L1CAM, GATM, SCARB1, ATF3, DUSP14, DNAJB1, HSPA6, CHI3L2,
GPC3, CXCL8, CD83, PPIF, SDF2L1, PLOD2, SAR1B, HILPDA, CDC6, SH3TC1, BMP4
